Perturbed factor: LIN28A (DataSet_01_215)
Species: Homo sapiens
Database: KnockTF
Method: differential expression after knockdown or knockout of a transcription factor or cofactor; direction is not given

Most changed genes, in the source's order (500):
FOSB, EGR4, CTAG2, DDX43, FOS, GDF15, LCP1, EGR3, CRYBB1, MAGEH1, OLIG3, PABPN1L, CRYZ, G0S2, UCN2, WFDC21P, CABP7, IL13RA2, TRIM4, SHISA3, EGR2, RHOXF2, OC90, SERPINE1, GDF3,
VSTM1, CAV1, SFN, LY96, THSD7A, IDO1, CCL28, GARIN1B, CD19, UPP1, VSX2, NPPB, NR4A1, DIRC3, OOEP, PDGFB, EGR1, CGA, SPP1, CAV2, MMP10, WDR72, IL11, LY86, NNMT,
CTSF, FAM153B, BNC1, CH25H, PCDH8, PLCXD3, GJB2, ANKRD37, LOC643650, GLIPR1, OLAH, HOXC4, COL17A1, KRT17, RHD, ALDOC, UPK1A, WNT7A, EBI3, PTPRB, KISS1R, LOX, FLNC, DNMT3L, ANXA1,
ASB2, CER1, TNFSF15, TWIST1, PLEK2, MAB21L4, PAGE2, TNS4, DAPP1, STC1, BHLHE41, TMEM40, NECTIN4, LAMP3, PLK2, LAMB3, LEFTY2, LOC100128098, PLAU, IFFO2, ADGRL4, GPR87, IL32, FGL1, SAA1,
LOC541471, CHRNA9, TM4SF19, OGFRL1, PLA2G2F, MYL7, IL24, EMP1, SYT4, LHX1, SUN3, HAND1, HCN1, TACSTD2, NCF2, FOXQ1, AFAP1L2, TAC1, LOC728724, TYW3, IGFBP6, PCSK9, TXNIP, CCR7, CYP1B1,
CIDEA, NRN1, INHBE, SYTL2, MMP9, TIMP3, ODAPH, SFTA1P, MYOCD, BNIP3, MAGEA9, ITGA3, COL12A1, C7orf57, SPARCL1, SPINK1, H2AC25, GDA, KCNJ6, TAF9B, SPAG4, CA12, CA9, ADGRE2, DNER,
AFP, H2AC19, NIBAN1, MMP1, MAGEA11, NR4A2, CABP1, TMT1A, PAMR1, SEC14L5, DGCR5, HSD17B2, RYR1, COXFA4L3, INHBA, CDH13, PPFIA4, FOXL2NB, APOBEC3G, GPAT3, PAG1, C6orf15, HSPA6, FOXL2, HTR2C,
TNFSF13B, LOC441666, FLI1, VIPR2, FAM25A, PTPRR, PGK1, HS3ST2, ADRA2A, ANXA3, GDPD2, SPATA22, CFAP96, OCIAD2, ADRB2, LOC400655, PDK1, LTB, TRIB3, CSMD3, ADRA1B, NLRP7, ERP27, EPAS1, KRT16,
ZNF667, LOC100128252, TES, CRYGC, PLEKHA2, EDN1, PRSS23, CEACAM20, CSDC2, PFKFB4, PARVB, CDKN2B, PRDM14, STRA6, CAMK2N1, KRT80, CD70, ARC, RRAD, MGLL, HAPLN1, RUNX1, S100A3, NT5E, CXCL12,
CNMD, HKDC1, ALCAM, DUSP2, KCNQ1OT1, GJB3, C2CD4B, ELF5, XDH, FOXL1, ANKRD1, WNT10A, SRPX2, MRGPRF, TFRC, CBLN1, PRSS22, FAS, GPNMB, RHCE, FAM162A, FAM153A, C12orf56, PGM1, BEND5,
ANGPT1, CPO, HOXA13, ICAM5, S100A11, HOXB6, SGCG, MYOD1, LINC02167, GNA14, FGF1, IL20RB, EXPH5, CD69, LEFTY1, TSPYL5, ECRG4, BTK, ACSM1, TSGA10IP, CALD1, SLN, BCAR3, URB1-DT, TNF,
NEURL3, RAB17, ADGRG1, PAGE2B, CDH16, IFIT3, IAH1, SH2D1B, NOX3, MYEOV, STMN2, TOX2, AKR1B10, FRZB, TNFSF9, CXCR2, CSF1R, OCSTAMP, MCAM, KRT16P2, FRMD6, RMST, MYPN, SERPINE2, BRME1,
CSRP1, H2BC21, KCNJ2, NABP1, TIE1, KRT14, GOLGA8A, AHNAK2, OR10G7, ERAP2, DPPA5, HOXA7, HES2, ADAMTS8, H2BC18, ECEL1P2, CD44, CST6, GAPDH, RARRES2, ESPNL, KCNIP4, LGALS7, RASGRF2, CTSB,
CR1L, DLX2, TOR4A, TM4SF18, PAX1, PEAR1, COL7A1, GPLD1, LDLRAD2, P4HA2, GALP, CCDC68, XCL1, SLC7A5, AREG, LOC285456, EPHA4, GPR39, UBL4B, ACTA1, SYN3, RIPOR2, ABCC3, LAMA2, CALB1,
ALDH1A3, SP140, FAM43A, NKX3-2, CLDN14, ARAP2, WIF1, RIMKLA, SLC5A9, FRAT2, BGN, ZFHX4, AKR1C3, CACHD1, CXCL5, MARCO, PRKAG2, ENO1, ENTPD8, CASP12, EDARADD, H1-9P, SLC2A13, TMEM145, IL1A,
JAM2, SPOCD1, ZNF114, DHRS2, ADRB1, HERC3, SCN3B, MSMB, C19orf33, PCP2, S100P, HOXA4, DDX41, SPON1, CD86, FXYD4, TGFB2, VAV1, NOX4, WNT6, PEG3, H2AP, TNFAIP2, DACT1, VWF,
ARRDC2, CAV3, SHISA2, PSTPIP2, SYBU, SLC25A42, ZNF165, UGP2, EPO, LOC286114, SERPINB7, NPEPL1, NQO1, TFPI2, GREM1, UCN, ZYG11A, GBP3, GREM2, KCND2, TNFRSF10A, COX7A1, AGT, IRF6, MYL11,
DAPL1, GADD45A, RIBC2, INSIG2, TERF1, KRT23, LOC606724, ANTXR2, IL4R, HK2, MFAP4, MICAL2, ATP4A, HHIP, NPTX1, IL6, CLMB, NR4A3, KLK1, RCAN1, CDCP1, PMEPA1, IGSF11, SCARF1, CDC42EP1,
FGR, SNAI2, MIA, PLA2G4D, RASGEF1A, HBEGF, ADAM19, ACVR1B, ALOX5AP, FOSL2, ULBP2, LOC100128071, DKK1, FETUB, MFAP5, HEMK1, DGAT2, VGLL1, VGF, MFSD2A, NTN4, RFTN1, CHST2, HHIPL2, KCNE3,
ZBED2, HOXB8, DSG3, ANKRD2, CHST4, TAGLN, IFIT1, PLAT, CDKN1A, PAQR6, SVEP1, AIPL1, SFMBT2, MYH2, MSRB3, ANKH, NEB, SSX4B, GATA3, EGLN1, PHLDA3, PRPH2, SKINT1L, RCOR2, RPP38-DT
